# CPC002 PC3 24H-embelin-10.0

Organism: Homo sapiens
Source: Enrichr library LINCS L1000 Chem Pert
Set type: genes differentially expressed after treatment with a drug or compound
Resource: https://clue.io/

Up-regulated or higher (26):
ACSF2, ADAM28, ADH5, AKAP13, ASAP2, ASRGL1, ATP2C1, ATP8A1, BHMT, C2CD5, C5, CCL25, CDH3, CEP76, CPNE6, DPT, DRD2, EIF3K, EPOR, JUN, MLX, NQO2, RBM15B, RREB1, SNCA,
TRAPPC3

Down-regulated or lower (7):
ANKRA2, ARFIP1, CLDN7, LPGAT1, NR2E3, P4HA2, PVALB
